Gene list: PROKR1 knockdown 96h HEPG2
Species: Homo sapiens
Database: Enrichr library L1000 Kinase and GPCR Perturbations
Set type: genes differentially expressed after knockdown, knockout, mutation or overexpression of the named gene
Resource: https://clue.io/

Up-regulated or higher (300):
ABCB4, ABHD8, ACOX1, ADAM5, ADCY9, ADH7, ADNP, ADO, AFAP1, ALPI, AMELX, ANGEL2, ANKRD11, AP1G2, AP1M2, APAF1, APC2, APOBEC3F, APOC4, APOE, ARHGEF4, ARL15, ATF7, ATP2B2, ATP2B3,
ATP6V1C1, ATPAF2, ATRX, ATXN3L, BAALC, BAIAP2L2, BPTF, BZW2, C10orf95, C5AR2, C8A, CACFD1, CACNG5, CASP2, CBARP, CBX2, CCDC93, CCHCR1, CCZ1B, CD1E, CDADC1, CEBPA, CEP290, CERNA1, CFAP43,
CFAP46, CHD7, CHRM4, CITED1, CLCN7, CLMN, CNOT4, CPEB3, CREB3L1, CSPG5, CTNND2, CYP2A7P1, CYP2D6, CYP2U1, CYP2W1, CYRIB, DCAKD, DLGAP1, DMXL1, DNAH9, DNAI2, DPP3, DPY19L1P1, DRC11, DRC3,
DTNA, DYM, DZIP3, EED, EFEMP2, ENTREP2, EPB41L4A-DT, EPM2A, ESPN, ETFB, EVI5, EXOSC1, EZH2, F2RL2, F9, FAM149B1, FAM90A1, FES, FETUB, FGR, FLJ11292, FLT1, FLT3, FN3K, FSHR,
G3BP1, G6PC2, GABRD, GAD1, GAD2, GADD45GIP1, GARNL3, GINS4, GNG13, GNL3LP1, GP5, GPM6A, GPRC5B, GPX5, GRIK5, GRM7, GRSF1, GSTA1, HCG4B, HCG9, HCRTR2, HELZ, HNRNPM, HOXA11, IFNA1,
IFNAR2, IFT46, IFT54, IL17A, IL21, IQCH, IRF5, ITIH4, JADE3, KCNA4, KCNC1, KCNE2, KCNK13, KCNQ2, KCTD14, KIF17, KIF24, KIF25-AS1, KIF3A, KLHL20, KTN1, LAMB4, LCOR, LGALS13, LILRB4,
LINS1, LMF1, LOC100093698, LOC100287387, LOC100287483, LOC155060, LOC51145, LPAR4, LRRTM2, LRTM1, LSM4, MAGEB4, MAGIX, MAP1A, MAP9, MAPK4, MBTD1, MCOLN1, MEPCE, MLNR, MMP15, MRE11, MRTFA, MTRF1L, MYH14,
NBR2, NDOR1, NEB, NEK1, NOP14-AS1, NPR2, NPY6RP, NR4A3, NUDT18, OPN1SW, PACS1, PAX2, PCDH11Y, PCDHB6, PCNX1, PDE6B, PDHA2, PDPR, PDYN, PHF8, PIBF1, PIK3R4, PKP2, PLA2R1, PLCH1,
PLEKHM1, PMS2P4, POLR1E, PPARA, PPBPP2, PPP1R13B, PRCC, PREP, PRPF40A, PRRG3, PSG3, PSG5, PSKH1, PSMD5, PTMS, PURG, PYGL, RAB4A, RAG2, RBBP9, RECQL5, RFX1, RFX3, RNASE4, RNF11,
RNF31, ROCK2, RPS6KA6, RRAGB, SAMD14, SAMSN1, SCN10A, SERPINF2, SIPA1L1, SIRPA, SIRT4, SIRT5, SLC14A2, SLC25A14, SLC25A30, SLC6A12, SLC8A1, SLITRK2, SLITRK3, SOCS2, SPAST, SPCS3, SPEF1, SPIDR, SPRR3,
SPTBN5, SPTSSA, SRGAP2, ST3GAL6, STATH, STRN3, STX7, SYT2, TAF11, TAF4, TAPBP, TAS2R16, TAS2R3, TBL1Y, TCTN1, TEX13B, TGFB2, TIGD6, TMEM243, TMOD2, TP53AIP1, TPI1, TRAF3IP3, TRAPPC10, TRPC5,
TRPM8, TUBB7P, UBE2L6, UBQLN2, ULK1, UQCRC2, USP39, USP48, VPS35, VPS41, VPS50, VWA5A, WNK1, ZBED4, ZBTB24, ZBTB3, ZBTB44, ZNF12, ZNF205-AS1, ZNF362, ZNF549, ZNF571, ZNF768, ZNF780B, ZSCAN2

Down-regulated or lower (300):
ABCC3, ACADVL, ACKR2, ADCY1, ANAPC13, ANKFY1, ANKRD36, AP2B1, ARF4, ARHGEF1, ARHGEF10L, ARHGEF11, ARHGEF16, ARHGEF26, ARHGEF3, ARHGEF5, ARPP19, ARVCF, ASF1B, ATAD3A, ATG10, ATOH1, ATP6V1B1, ATP6V1B2, AURKAIP1,
BAG1, BCS1L, BID, BIRC5, BORA, BORCS8, BRCC3, BRF1, BTN2A1, BTN2A3P, C1GALT1C1, CA5B, CACNA1B, CARS2, CASR, CAST, CCDC134, CCDC33, CCDC68, CCDC81, CCDC87, CCDC9, CCIN, CCR10, CDA,
CDC27, CDC42EP2, CDCA3, CDK17, CDK2, CDK4, CDKN2A-AS1, CDX1, CEACAM21, CENPT, CHST8, CLDN11, CLDN6, CLUH, CMKLR1, CPNE3, CPTP, CR2, CRYBG2, CRYZ, CYP4F12, DCAF15, DCTN4, DDB2, DEFB4A,
DIS3, DKK4, DNA2, DOC2B, DPF3, DSC3, DUSP7, DUX1, DYRK1B, EDEM1, EFCAB14, EGFR, EIF5, EMP1, EPB41L2, EPB42, EPHB2, ERICH1, ESR1, ETV7, EZH1, FAM174C, FANCC, FASLG, FBXO7,
FMNL1, FOXP3, FRMD1, FXR2, GAB1, GABRG3, GATA2, GDPD3, GEMIN4, GFRA2, GNAT1, GNS, GOSR2, GPATCH3, GPR35, GPR63, GRAP2, GRK2, GTF2H3, GTF2I, HDAC1, HEBP1, HIGD1A, HIVEP3, HOXC13,
HROB, HSD17B10, ICAM1, IDH3B, IGSF9B, IHH, IKZF4, IL11, IL9, INPP1, IP6K1, IST1, ITCH, KARS1, KAT6A, KAT6B, KCNC2, KCNH1, KCNJ6, KCNK7, KCNQ1DN, KDM4C, KEL, KIF20B, KLK15,
KRT23, KRT32, KRT33B, KRTAP5-9, LAP3, LBR, LDHC, LHX5, LMX1B, LOC730227, LPAR1, LRCH1, LY6G6C, LYZL6, MAPK8IP3, MAPRE2, MBNL1, MED16, MED22, MLLT10, MOGAT2, MOS, MPP3, MPZL2, MRPS18A,
MRPS30, MTA1, MTAP, MTMR8, MUS81, MYO1A, MYO1E, NCKIPSD, NCR1, NDC1, NEU2, NEUROG3, NOC2L, NOL6, NOL9, NOX1, NPAS2, NRP2, NRXN2, NUBP2, NUDT7, OBSCN, OCRL, OPRD1, OSBP,
OXCT2, PA2G4, PACC1, PACS2, PCDHB1, PCNA, PDE8A, PFDN1, PHF20, PIN1P1, PPARD, PPARG, PPP2CA, PPP4R1, PPP6R1, PRSS50, PSME3, PSMG2, PUM2, PVT1, RAE1, RALB, RCE1, RGS6, RHAG,
RHOV, RIN2, RNASEL, RNF185, RORA, RPL10L, RPL6, RPS12, RPS15A, RPS26, RPS3, RPS3A, S100A12, S100A13, S100A6, SDHB, SEC24C, SEL1L, SEMA3G, SEPTIN10, SETD2, SF3A3, SF3B3, SFSWAP, SGCB,
SH2D2A, SIGLEC5, SLC1A5, SLC28A2, SLC29A3, SLC37A4, SLC49A3, SLC8A2, SNORA21, SQSTM1, STIM1, STRN, SUN1, SUN2, SYF2, SZT2, TAOK2, TBC1D15, TBC1D29P, TBPL1, TCF15, TFIP11, TLE6, TMEM106B, TMEM109,
TMEM177, TMSB4Y, TRAF2, TRIM17, TRMT13, TRMT61A, TRPC4AP, TRPS1, TYROBP, UIMC1, UNC119, USP19, VPS13D, WDR55, YJU2, ZBTB7B, ZDHHC18, ZFP64, ZMYND8, ZNF276, ZNF282, ZNF335, ZNF473, ZNHIT2, ZSCAN32
